Organism: Rattus norvegicus
Source: Enrichr library DrugMatrix
Set type: genes differentially expressed in rat or human cells and tissues after a compound
Resource: https://ntp.niehs.nih.gov/drugmatrix/

Up-regulated or higher (298):
Adra1b Hspa5 Use1 Bzw1 Psmb7 Rab5if Rad23b Gpx2 Fkbp1a Tbca Minpp1 Hmgn1 Rack1 Hspe1 Rpl10 Dstn Timm13 Timm23 Snrpel1 Tpsb2 Gtpbp2 Pdlim1 Rps10 Eif5 Kansl2
Mgat3 Dynll2 Cltc Cops4 Anp32e Sars1 Mrpl32 Rps17 Ppp2ca Btf3 Nme2 Ttc1 Gstm1 Ctsl Akr1a1 Rbis Shmt2 Orm1 Etf1 Plbd2 Psmd13 Akr1d1 Tbce Gar1 Psmc4
Npm1 Lage3 Copa Rpl29 Rexo2 Fkbp11 Akr7a3 Psme4 Nit1 Eif4a1 Perp Asic3 Acta2 Prps1 Septin2 Nsa2 Rheb Tpt1 Insig2 Psmd5 Sumf2 Dohh Psma6 C1h11orf58 Arf4
Psmb3 Lrpprc Psmd4 RGD1563521 Tcp1 Pacsin3 Pgap6 Osbpl9 Selenbp1 Pccb Tes Oas1b Slc7a12 Canx Hsd3b7 Rps20 Rps15 Bloc1s2 Abcc2 Cyp3a23-3a1 Sptbn1 Smad5 Dusp2 Vmp1 Igfbp2
Pelo Dnajc3 Kcna2 Sorbs2 Alas1 Pabir1 P2rx2 Dnlz Psmc1 Rps3a Psmb2 Gsr Hmga2 Psmd12 P4hb Srxn1 Bri3 Hnrnpf Cavin3 P4ha2 Phlda3 Gars1 Cc2d1b Nsun2 Psmd11
C1qbp Manba Cdk20 Prdx2 Epcam Hspb8 Rps11 Rnh1 Ugdh Tmed9 Pitrm1 Ipo7 Pdcd2 Cct2 Psme1 Gadd45a Hikeshi Cd63 Hmgn3 Eif2s2 Zwint Gsta2 Psmd2 Tat Rai14
Tmed2 Psma2 Ephx1 Rps5 Sdcbp Dsp Wdr45 Pnpla2 Serp1 Cstb Tmem14c Atp6v1c1 Rab11a Vps29 Rtcb Nploc4 Cox19 Eef1g Psmd6 Comt Slc3a2 Mrps7 Myh9 Pgam1 Psma4
Sod1 Cyb5a Ptpn7 Rbm8a Rnf10 Rpsa Psmd9 RGD1565157 Pttg1ip RGD1561181 Abcb6 Pcbp1 Degs1 Uso1 Ap2m1 Atf3 Map2k1 Hprt1 Apoa1 Ube2z Afg3l2 Bag3 Prpsap2 Tusc3 Rpl6
Wdr1 Chchd4 Spon2 Rpl23 Tmem134 Sert1 Tmbim6 Pef1 Ywhah Ghdc Ccng1 Clu Psmc5 Eif2s1 Cfl1 Pgrmc1 Capn15 Katnbl1 Atp5mc2 Psmc2 C8b Gna15 Psma5 Mrpl17 Cyp3a18
Wbp2 Slc48a1 Usp14 Mgmt Fabp2 Rps19 Manf Psmd3 Copb2 RGD1564906 Tacr1 Ywhag Rbm3 Tubb4b Lamp1 Prdx1 Rpl32 Slc20a1 Ibsp Slc22a18 Cidea Nedd8 Rps8 Cops9 Ppm1f
Ccdc47 Usp3 Mrpl9 Hmox1 Rpl21 Anapc2 Psma1 Vps51 Anxa5 Lsr Rps6 Rraga Ube2b Nol3 Aox1 Cyp2c6 Lgals3 Eif3g Kmt2b Nap1l1 Ubqln1 Rbbp7 Creg1 Atp6v1f Odc1
Tprg1l Tnfrsf12a Cdv3l1 Rrp7a Eif3h Srsf5 Comtd1 Mrps35 Rpl10a UGT1A6 Usp5 Cyp1a1 Ifrd1 Fth1 Atg101 Gpnmb Maml3 Pold4 Nupr1 Cdh1 Hspa8 Sub1 Samm50

Down-regulated or lower (302):
Aadac, Abat, Abca8a, Abcc6, Abi1, Acaa1b, Acaa2, Acadm, Acads, Acadvl, Acat1, Acly, Acp2, Acsl1, Acsl4, Acss2, Adh1c, Adipor2, Adtrp, Ahcy, Alad, Alb, Alcam, Aldh3a2, Amacr,
Amfr, Anapc11, Ang, Ankrd13c, Apcs, Apoa2, Apoa5, Apoc1, Apoe, Arhgef19, As3mt, Asgr1, Asgr2, Atp5f1a, Atp5f1c, Atp5mc1, Atp5mc3, Atp5mf, Avpr1a, Azgp1, Baat, Bckdhb, Bkgd, C13h1orf115, C1qa,
C1qb, C1qc, C3, C4bpa, C4bpb, C9, Ca3, Carhsp1, Ccl6, Cd302, Cd74, Cdo1, Cideb, Clpx, Cmbl, Col18a1, Copz1, Cox7b, Cp, Cpb2, Cpn1, Crot, Csad, Ctdsp1, Cth,
Ctsc, Cxcl12, Cxxc5, Cyp17a1, Cyp1a2, Cyp2a2, Cyp2c11, Cyp2c22, Cyp2e1, Cyp4f6, Cyp51, Cyp7a1, Dcxr, Ddc, Decr1, Depp1, Dgat2, Dhrs3, Dio1, Dnase1l3, Dpys, Dram2, Echdc2, Eci3, Egfr,
Ehhadh, Ei24, Etfb, F10, Fabp1, Fabp7, Fads1, Fads2, Fah, Fahd2a, Fam162a, Fbp1, Fbxo9, Fcgrt, Fcna, Fetub, Fgb, Fmo1, Fmo5, Ftcd, Furin, G6pc1, Gamt, Gbe1, Gc,
Gchfr, Gck, Gckr, Gjb1, Glul, Glyatl2, Gnmt, Grhpr, Gstt3, H1f0, Haao, Hacd2, Hacl1, Hao2, Hebp1, Hnrnpm, Hoga1, Hp, Hrg, Hsd17b10, Hsd17b2, Hsd17b6, HSD3B, Hspb3, Iah1,
Isca2, Itih3, Itih4, Ivd, Khk, Klkb1, Kmo, Kynu, Lamtor2, Lcat, Ldha, Ldhal1, Lipc, Lman1, LOC120101643, LOC685548, Ltap1, Lypla1, Macrod1, Map2k5, Masp2, Mat1a, Mbl1, Mcee, Mdh2,
Mgat4b, Mgst1, Mpc1, Mpst, Mrpl15, Mtarc1, Mtarc2, Mvd, Ndufa3, Ndufa5, Ndufb10, Ndufb11, Ndufb5, Ndufb8, Ndufs7, Ndufv2, Nfe2l2, Nfib, Nit2, Nme3, Npc2, Nr0b2, Nr1h3, Nr1h4, Nrep,
Nsdhl, Nt5e, Otc, Pah, Pbld1, Pck1, Pdia3, Pdia5, Pecr, Pemt, Pitpnb, Pklr, Plaat3, Plg, Plpp3, Pmvk, Pon1, Pon2, Pop5, Popdc2, Ppa1, Ppp1r3c, Prdx4, Prelid1, Prodh1,
Prodh2, Prph, Psmb10, Psmg1, Pxmp2, Rarres2, Rbp1, Rcbtb2, Rcl1, Retsat, RGD1565889, Rida, Rnase4, Rnls, Rpl12, Sar1b, Sc5d, Scp2, Sdc2, Sdhb, Sdhd, Selenof, Selenop, Selenow, Serpina11,
Serpina3c, Serpina3m, Serpina3n, Serpind1, Slc10a1, Slc19a2, Slc22a7, Slc25a25, Slc25a30, Slc27a2, Slc37a4, Slc66a2, Slc6a13, Slco2b1, Snrnp25, Sparc, Spop, Spp2, Srd5a1, St3gal6, Stard10, Stmp1, Stt3b, Sult1a1, SULT1C1,
Sult1e1, Sult2a1, Timm10, Tm4sf4, Tmed7, Tmem150a, Tmem176a, Tmem256, Tram1, Trap1, Tsku, Tst, Txndc15, Tyrobp, Ugp2, Ugt2b15, Unc5a, Upb1, Uqcrh, Urah, Urod, Vegfa, Vkorc1, Vtn, Wbp1l,
Wfdc2, Zfand6

Gene list: Miconazole-920 mg/kg in Corn Oil-Rat-Liver-3d
